# CPC006 SW948 6H-bo2 (inhibits rad51)-40.0

Organism: Homo sapiens
Source: Enrichr library LINCS L1000 Chem Pert
Set type: genes differentially expressed after treatment with a drug or compound
Resource: https://clue.io/

Up-regulated or higher (65):
- APEH (acylaminoacyl-peptide hydrolase)
- GFI1 (growth factor independent 1 transcriptional repressor)
- CAPZA2 (capping actin protein of muscle Z-line subunit alpha 2)
- ITSN2 (intersectin 2)
- CCHCR1 (coiled-coil alpha-helical rod protein 1)
- ASMTL (acetylserotonin O-methyltransferase like)
- SYNGR3 (synaptogyrin 3)
- C11ORF48
- JAG2 (jagged canonical Notch ligand 2)
- HSD17B11 (hydroxysteroid 17-beta dehydrogenase 11)
- APOE (apolipoprotein E)
- ACTL6B (actin like 6B)
- HADHA (hydroxyacyl-CoA dehydrogenase trifunctional multienzyme complex subunit alpha)
- DYNC2LI1 (dynein cytoplasmic 2 light intermediate chain 1)
- HNF4G (hepatocyte nuclear factor 4 gamma)
- MELK (maternal embryonic leucine zipper kinase)
- IL21R (interleukin 21 receptor)
- EDEM2 (ER degradation enhancing alpha-mannosidase like protein 2)
- UTP14A (UTP14A small subunit processome component)
- CBLB (Cbl proto-oncogene B)
- ATP2C1 (ATPase secretory pathway Ca2+ transporting 1)
- OGT (O-linked N-acetylglucosamine (GlcNAc) transferase)
- CDC40 (cell division cycle 40)
- IL17RC (interleukin 17 receptor C)
- CRISP3 (cysteine rich secretory protein 3)
- BMP7 (bone morphogenetic protein 7)
- ARHGAP22 (Rho GTPase activating protein 22)
- CARMIL1 (capping protein regulator and myosin 1 linker 1)
- DMAC2 (distal membrane arm assembly component 2)
- DICER1 (dicer 1, ribonuclease III)
- KNL1 (kinetochore scaffold 1)
- DDX19A (DEAD-box helicase 19A)
- CEP72 (centrosomal protein 72)
- PTK2B (protein tyrosine kinase 2 beta)
- HSPH1 (heat shock protein family H (Hsp110) member 1)
- SH3BP5 (SH3 domain binding protein 5)
- FBXO11 (F-box protein 11)
- CRBN (cereblon)
- MYO1F (myosin IF)
- HLTF (helicase like transcription factor)
- CES2 (carboxylesterase 2)
- POLG2 (DNA polymerase gamma 2, accessory subunit)
- SNCA (synuclein alpha)
- ADAM23 (ADAM metallopeptidase domain 23)
- HEBP1 (heme binding protein 1)
- CAPN6 (calpain 6)
- ERLIN1 (ER lipid raft associated 1)
- MAN2B1 (mannosidase alpha class 2B member 1)
- CCL25 (C-C motif chemokine ligand 25)
- CREB3L1 (cAMP responsive element binding protein 3 like 1)
- KIRREL1 (kirre like nephrin family adhesion molecule 1)
- AP1M2 (adaptor related protein complex 1 subunit mu 2)
- JUN (Jun proto-oncogene, AP-1 transcription factor subunit)
- CRY2 (cryptochrome circadian regulator 2)
- HTR5A (5-hydroxytryptamine receptor 5A)
- AGK (acylglycerol kinase)
- ATP11B (ATPase phospholipid transporting 11B (putative))
- HSP90B1 (heat shock protein 90 beta family member 1)
- DLEC1 (DLEC1 cilia and flagella associated protein)
- GABPB1 (GA binding protein transcription factor subunit beta 1)
- DDX31 (DEAD-box helicase 31)
- ASRGL1 (asparaginase and isoaspartyl peptidase 1)
- ADH5 (alcohol dehydrogenase 5 (class III), chi polypeptide)
- PHGDH (phosphoglycerate dehydrogenase)
- CDHR1 (cadherin related family member 1)

Down-regulated or lower (46):
- AAK1 (AP2 associated kinase 1)
- ACTB (actin beta)
- ADD3 (adducin 3)
- ADGRE5 (adhesion G protein-coupled receptor E5)
- AGPAT1 (1-acylglycerol-3-phosphate O-acyltransferase 1)
- AGPAT5 (1-acylglycerol-3-phosphate O-acyltransferase 5)
- ATP5PO (ATP synthase peripheral stalk subunit OSCP)
- ATP6V0C (ATPase H+ transporting V0 subunit c)
- B3GALT4 (beta-1,3-galactosyltransferase 4)
- BAD (BCL2 associated agonist of cell death)
- BEND5 (BEN domain containing 5)
- BIN3-IT1 (BIN3 intronic transcript 1)
- BLOC1S1 (biogenesis of lysosomal organelles complex 1 subunit 1)
- BMP3 (bone morphogenetic protein 3)
- BRCA1 (BRCA1 DNA repair associated)
- BZW1 (basic leucine zipper and W2 domains 1)
- CCDC81 (coiled-coil domain containing 81)
- CDC14B (cell division cycle 14B)
- CDC42BPA (CDC42 binding protein kinase alpha)
- COPB2 (coat protein complex I subunit beta 2)
- CPNE3 (copine 3)
- CPSF7 (cleavage and polyadenylation specific factor 7)
- CRB1 (crumbs cell polarity complex component 1)
- DHRS12 (dehydrogenase/reductase 12)
- DLGAP1 (DLG associated protein 1)
- DNTTIP2 (deoxynucleotidyltransferase terminal interacting protein 2)
- DUSP7 (dual specificity phosphatase 7)
- EPB41L1 (erythrocyte membrane protein band 4.1 like 1)
- FGF2 (fibroblast growth factor 2)
- GNPAT (glyceronephosphate O-acyltransferase)
- H2AC11 (H2A clustered histone 11)
- HESX1 (HESX homeobox 1)
- HNRNPL (heterogeneous nuclear ribonucleoprotein L)
- HUS1 (HUS1 checkpoint clamp component)
- IDH3G (isocitrate dehydrogenase (NAD(+)) 3 non-catalytic subunit gamma)
- IFNA2 (interferon alpha 2)
- IREB2 (iron responsive element binding protein 2)
- ITCH (itchy E3 ubiquitin protein ligase)
- ITGA5 (integrin subunit alpha 5)
- KIAA0319L (KIAA0319 like)
- NRF1 (nuclear respiratory factor 1)
- PHKB (phosphorylase kinase regulatory subunit beta)
- PPID (peptidylprolyl isomerase D)
- SPAG7 (sperm associated antigen 7)
- STAT5B (signal transducer and activator of transcription 5B)
- XBP1 (X-box binding protein 1)
